Organism: Homo sapiens
Source: Enrichr library RNAseq Automatic GEO Signatures Human
Set type: genes differentially expressed between conditions of a GEO RNA-seq study

Up-regulated or higher (250):
A2M, AARS1, ABCA1, ABCC4, ABCG1, ACSL1, ADAM12, ADCY3, ADORA3, AFAP1L2, ANKRD27, ANOS1, APOC1, APOE, ARHGAP22, ARHGAP31, ASTL, ATF3, ATP1B3, ATXN1, AXL, B3GNT2, B3GNT5, BHLHE40, BMP2K,
BTG2, C17orf107, C1QB, C1QC, C3, CASS4, CCL22, CCL4, CCL4L2, CCND1, CCND2, CCR5, CD163, CD207, CD276, CD74, CD83, CDCP1, CEP170, CEP250, CHST11, CLIC5, CLSTN3, CPM, CREM,
CRIM1, CSF1R, CSF2RA, CTLA4, CTNND1, CTSB, CTTNBP2NL, CXCL16, CXCL2, CXCL8, CXCL9, CXCR3, CXCR6, CYP2S1, DCAF12, DIPK2A, DOCK4, DSE, DST, DUSP2, DUSP4, DZIP3, EGR1, EGR2, EIF4A3,
ELL2, ENPP2, ENTPD1, EOMES, EPB41L2, ETV3, FABP5, FASLG, FCGR2A, FCGR2C, FCHO2, FGD4, FHAD1, FILIP1L, FMNL2, FN1, FOS, FOSB, FPR3, FRMD4A, FRMD4B, GABARAPL1, GART, GBE1, GEM,
GK, GLUL, GNB4, GOLIM4, GPC4, GPNMB, GPR132, GSN, HAVCR2, HCAR2, HLA-DPA1, HLA-DPB1, HLA-DQA1, HLA-DQB1, HLA-DRA, HLTF, HMGCR, HNRNPLL, HPS5, HSPA1A, HSPA1B, IFRD1, IL10, IL13RA1, IL18,
IL1A, IL1B, ITGA1, ITGAE, ITGAV, IVNS1ABP, KBTBD8, KCNMA1, KDM6B, KIAA0825, KIF18B, KIF24, KLF4, KLHL6, LACC1, LAMP3, LAYN, LDLRAD4, LGMN, LHFPL2, LPL, MAT2A, MEF2A, MERTK, MITF,
MOB1B, MOSPD2, MS4A6A, MS4A7, MSR1, MYO1C, NAB1, NABP1, NAMPT, NETO2, NEU1, NFE2L2, NR4A1, NR4A2, NR4A3, OLR1, OTOF, PADI2, PALD1, PAM, PDE4B, PDE4DIP, PDK4, PFKFB3, PHLDA1,
PLK2, PLTP, PLXDC2, PPP1R10, PTGER4, PTGS2, PTPN7, PTPRF, RAB7B, RANBP2, RASAL2, RASGEF1B, RFPL4A, RGCC, RGS1, RGS2, RHOB, RNF144B, RYR2, SAMSN1, SAT1, SCD, SERPINB9, SGK1, SH3BP4,
SKIL, SLA, SLC19A2, SLC1A3, SLC1A5, SLC25A30, SLC27A2, SLC30A5, SLC38A2, SLC8A1, SLCO2B1, SPATS2L, SRGAP3, SRSF7, ST8SIA4, STAT1, STK38L, STX4, SYT11, TACSTD2, TBC1D8, TCHH, TCTN3, THBD, THBS1,
TLR1, TLR2, TMEM200A, TMEM217, TMEM52B, TNFRSF9, TNFSF9, TNIP3, TOX, TRAF1, TRAJ32, TRAJ40, TRAJ61, TRIB1, TRPS1, TUBA1B, TUBA4A, UHRF1, VASH1, WHRN, WNT5A, YBX3, ZBTB9, ZNF331, ZNF490

Down-regulated or lower (250):
HNRNPA1, PRP4K, CCDC28A, MS4A1, SNRPA1, ZHX1, RPS18, NBPF9, CNTNAP2, RPS4X, RPL10, CR2, CRISPLD2, TRBV5-3, TENM1, FCMR, KLF3, ITGAM, TMEM123, MYC, ZNF43, TCF7, THUMPD1, CAMK4, SHFL,
MPP7, RPL4, RPS14, KCNA3, VSIG1, ARHGAP12, BACH1, TCP11L2, RAB18, MKRN1, RPS3A, PNN, TRABD2A, RBM26, RPS10, CCNI, SMARCC1, SERINC5, NLRP1, NEFL, NDUFV2, RPL19, RIPOR2, SLC25A6, MAP3K1,
HLA-E, TUBB1, WHAMM, NBPF10, RGMB, KCNQ1, USP3, PADI4, RHOA, CTSS, ADAM23, SPICE1, ADD3, MCUB, NGDN, CDC25B, PFN2, SLC25A36, CR1, BIN2, ZNF207, RPS5, NFRKB, RPL13, ATP5MC3,
TYSND1, AEN, BANK1, CD19, ZNF326, MAP3K9, ARHGAP15, RPS2, SHKBP1, SYTL1, NAE1, THRA, SF1, CNR2, SSBP1, LILRB2, TKT, MEGF9, SNN, DPP4, SBDS, CPPED1, ASTE1, AQP3, SNRK,
U2SURP, TESPA1, VCAN, USF3, PATL1, LEF1, LUC7L3, CARF, TMEM243, H3-3B, VSIR, AKAP19, LY9, CCNG1, DENND10, RNPS1, L3MBTL3, ACTR3C, PLAG1, S100A12, CD37, RNF144A, ABLIM1, CD300E, SVIL,
S1PR1, CACNA1I, IFIT5, VEZF1, PNISR, THUMPD2, TMEM154, UBE2J1, ZSCAN16, C6orf89, CKAP4, PTP4A2, NBPF19, S100A9, DHX40, MID2, CCDC69, PHF3, CCR7, IKZF5, SATB1, STXBP2, CCNY, EIF2S3, NDUFB9,
LTB, TCF7L2, SRSF10, MAGEE1, POU2AF1, FLOT2, RPL5, IL24, ZNF860, NCF2, OGA, RRAS2, KIF2A, COX4I1, CRTC3, CD36, ATXN7L3B, EIF4B, TAGLN2, MDM4, P2RY8, GNPDA2, RPL32, CTB-133G6.1, NR3C2,
PLAC8, CYFIP2, RAB3D, SMCHD1, IGHV2-5, PIP4P1, MACROH2A1, DUSP6, ATP13A2, NACA, BAZ2A, YAF2, SELL, PCNP, FBXO7, LILRA1, PCGF5, ZNF91, EEF1G, TXNIP, FBXL16, EVI2B, RPS8, CTD-2207O23.3, RPL11,
ZNF687, FAM153A, MRPL9, RPS13, LRRC25, UBE2I, TPM3, MBD4, KLF12, PRKCB, COPS2, RCAN3, RPL18A, TLE5, NDFIP1, DOCK9, FOXP1, RASGRP2, MORF4L1, ADK, SFSWAP, CXCR5, LCOR, CNBP, RPL22,
CRBN, DDX6, SPI1, COMMD9, KLF13, PXN, RPL34, NCF1C, BACH2, NACC2, RAP1GAP2, UBQLN2, ANKRD49, RPL6, ADD2, GRK6, VCL, EPB41, TMEM131L, USP16, FCN1, EIF1B, MTHFD1P1, KLHDC2, MALSU1

Gene list: Sequencing Tumor-Infiltrating Clear Vdj GSE121637 1
Study: GSE121637
